Gene list: CRCGN017_MCF10A.WT.HP_24H:G23
Species: Homo sapiens
Database: Harmonizome dataset Carcinogenome Chemical Perturbation Carcinogenicity Signatures
Description: 4-(methylnitrosamino)-1-(3-pyri?dyl)-1-butanol 32.71 um perturbation at 24 h in MCF10A.WT.HP (Carcinogenome)
Set type: small molecule perturbation
Association: gene-small molecule perturbation associations by differential expression of gene following small molecule perturbation
Measurement: gene expression by L1000 assay

Increased expression (103):
ABCC5, MAMLD1, SLC37A4, PIK3R3, TIAM1, ACAA1, OLFML2B, COMP, FIS1, PLS1, SLC17A3, MLLT11, SLC3A1, TRAPPC4, ETNK1, HOXC10, KIT, SYT2, FXYD2, SPOUT1, ENTR1, SULT1C4, USH1C, SLC17A1, GFRA1,
NKX2-8, PDZK1, COQ8A, TROAP, TIMM23, RASSF7, HMOX2, CASP7, KCNK2, ISOC2, TIMM8B, RPS25, NR1H3, PYDC1, KRT76, FAM246A, TOMM6, RTRAF, AP2S1, CRNN, LGR4, GPC4, GRB14, SYNGAP1, EDN1,
NR2F2, LBHD1, PDK4, STK26, MYF6, CXCL12, PLSCR3, TWNK, TMPRSS11E, RAB3IL1, SFT2D2, TMEM131L, ACE2, SERPINB1, PLEKHA4, AOC1, HMGN1, UBAC1, SURF2, NHP2, PPP1R3C, PACSIN3, C4A, PDE11A, POLR2F,
GTF3A, GLS2, MFAP2, EHHADH, MDFI, TIRAP, ENPP2, SFRP5, RIDA, MYOZ1, TKTL1, ADAM12, FXYD6-FXYD2, RECQL4, CDA, OSMR, SERPINF2, CYP27B1, SLC1A1, TGM2, ACSM2A, RABIF, PMPCA, PXMP2, NDUFA3,
NOP2, YTHDF3, NTAQ1

Decreased expression (132):
- ACOT9 (acyl-CoA thioesterase 9)
- PARP2 (poly(ADP-ribose) polymerase 2)
- NR2F6 (nuclear receptor subfamily 2 group F member 6)
- ANXA2 (annexin A2)
- HS2ST1 (heparan sulfate 2-O-sulfotransferase 1)
- GDF15 (growth differentiation factor 15)
- DNAJA3 (DnaJ heat shock protein family (Hsp40) member A3)
- TIMM17B (translocase of inner mitochondrial membrane 17B)
- METTL17 (methyltransferase like 17)
- OSGEP (O-sialoglycoprotein endopeptidase)
- OCEL1 (occludin/ELL domain containing 1)
- LOC127933115 (uncharacterized LOC127933115)
- S100A8 (S100 calcium binding protein A8)
- FOCAD (focadhesin)
- IFNGR1 (interferon gamma receptor 1)
- RBBP7 (RB binding protein 7, chromatin remodeling factor)
- ARHGEF40 (Rho guanine nucleotide exchange factor 40)
- FCGBP (Fc gamma binding protein)
- FKTN (fukutin)
- PNPLA4 (patatin like domain 4, phospholipase and triacylglycerol lipase)
- CEBPB (CCAAT enhancer binding protein beta)
- POLA1 (DNA polymerase alpha 1, catalytic subunit)
- RFXANK (regulatory factor X associated ankyrin containing protein)
- NME7 (NME/NM23 family member 7)
- KCNN2 (potassium calcium-activated channel subfamily N member 2)
- PIGK (phosphatidylinositol glycan anchor biosynthesis class K)
- TEAD3 (TEA domain transcription factor 3)
- TPO (thyroid peroxidase)
- MSLN (mesothelin)
- WWC3 (WWC family member 3)
- PUDP (pseudouridine 5'-phosphatase)
- HOXA1 (homeobox A1)
- GBP2 (guanylate binding protein 2)
- KIF16B (kinesin family member 16B)
- SPI1 (Spi-1 proto-oncogene)
- KDELR2 (KDEL endoplasmic reticulum protein retention receptor 2)
- HCCS (holocytochrome c synthase)
- CXCL14 (C-X-C motif chemokine ligand 14)
- LRRC41 (leucine rich repeat containing 41)
- CPB1 (carboxypeptidase B1)
- KLHL26 (kelch like family member 26)
- COA7 (cytochrome c oxidase assembly factor 7)
- COLGALT1 (collagen beta(1-O)galactosyltransferase 1)
- EIF2S3 (eukaryotic translation initiation factor 2 subunit gamma)
- SUGP2 (SURP and G-patch domain containing 2)
- LIMS1 (LIM zinc finger domain containing 1)
- APOO (apolipoprotein O)
- TBX3 (T-box transcription factor 3)
- LMO3 (LIM domain only 3)
- BCL2L2 (BCL2 like 2)
- PPFIA2 (PPFI scaffold protein A2)
- SUPT16H (SPT16 homolog, facilitates chromatin remodeling subunit)
- F3 (coagulation factor III, tissue factor)
- ZNF282 (zinc finger protein 282)
- CRYZL1 (crystallin zeta like 1)
- DENND2A (DENN domain containing 2A)
- FPGT (fucose-1-phosphate guanylyltransferase)
- CTPS2 (CTP synthase 2)
- DDX60 (DExD/H-box helicase 60)
- XPA (XPA, DNA damage recognition and repair factor)
- TCIRG1 (T cell immune regulator 1, ATPase H+ transporting V0 subunit a3)
- APEX1 (apurinic/apyrimidinic endodeoxyribonuclease 1)
- PLCXD1 (phosphatidylinositol specific phospholipase C X domain containing 1)
- ACSL5 (acyl-CoA synthetase long chain family member 5)
- BICRAL (BICRA like chromatin remodeling complex associated protein)
- MSL3 (MSL complex subunit 3)
- CHD8 (chromodomain helicase DNA binding protein 8)
- RGPD1 (RANBP2 like and GRIP domain containing 1)
- MMD (monocyte to macrophage differentiation associated)
- CCDC25 (coiled-coil domain containing 25)
- PRDX4 (peroxiredoxin 4)
- CYP7A1 (cytochrome P450 family 7 subfamily A member 1)
- GMPR2 (guanosine monophosphate reductase 2)
- PLPPR4 (phospholipid phosphatase related 4)
- ZBTB38 (zinc finger and BTB domain containing 38)
- TXNDC15 (thioredoxin domain containing 15)
- TNFSF4 (TNF superfamily member 4)
- PDHA1 (pyruvate dehydrogenase E1 subunit alpha 1)
- SQSTM1 (sequestosome 1)
- CXCL3 (C-X-C motif chemokine ligand 3)
- DAPP1 (dual adaptor of phosphotyrosine and 3-phosphoinositides 1)
- SPAG16 (sperm associated antigen 16)
- ATP6V1B2 (ATPase H+ transporting V1 subunit B2)
- USP11 (ubiquitin specific peptidase 11)
- TFE3 (transcription factor binding to IGHM enhancer 3)
- MYOC (myocilin)
- DZANK1 (double zinc ribbon and ankyrin repeat domains 1)
- VASP (vasodilator stimulated phosphoprotein)
- NBEA (neurobeachin)
- GBP1 (guanylate binding protein 1)
- PMS2 (PMS1 homolog 2, mismatch repair system component)
- SERGEF (secretion regulating guanine nucleotide exchange factor)
- ANXA8L1 (annexin A8 like 1)
- ATP6AP2 (ATPase H+ transporting accessory protein 2)
- SPATS2 (spermatogenesis associated serine rich 2)
- AHCYL1 (adenosylhomocysteinase like 1)
- IL11RA (interleukin 11 receptor subunit alpha)
- PRKCB (protein kinase C beta)
- PF4 (platelet factor 4)
- CEACAM5 (CEA cell adhesion molecule 5)
- NAIP (NLR family apoptosis inhibitory protein)
- DDHD2 (DDHD domain containing 2)
- DENND2B (DENN domain containing 2B)
- TKFC (triokinase and FMN cyclase)
- OAS3 (2'-5'-oligoadenylate synthetase 3)
- CHGB (chromogranin B)
- EMC9 (ER membrane protein complex subunit 9)
- PLTP (phospholipid transfer protein)
- DUSP8 (dual specificity phosphatase 8)
- PDE8B (phosphodiesterase 8B)
- MTRF1 (mitochondrial translation release factor 1)
- CCL5 (C-C motif chemokine ligand 5)
- HLTF (helicase like transcription factor)
- SLC4A2 (solute carrier family 4 member 2)
- CHL1 (cell adhesion molecule L1 like)
- AGL (amylo-alpha-1,6-glucosidase and 4-alpha-glucanotransferase)
- GBE1 (1,4-alpha-glucan branching enzyme 1)
- PANX1 (pannexin 1)
- PID1 (phosphotyrosine interaction domain containing 1)
- LAMC1 (laminin subunit gamma 1)
- DELE1 (DAP3 binding cell death enhancer 1)
- FTSJ1 (FtsJ RNA 2'-O-methyltransferase 1)
- USP33 (ubiquitin specific peptidase 33)
- CLEC5A (C-type lectin domain containing 5A)
- POLI (DNA polymerase iota)
- FLNC (filamin C)
- TRIM21 (tripartite motif containing 21)
- PTPRN2 (protein tyrosine phosphatase receptor type N2)
- LOC124905557 (eukaryotic translation initiation factor 1A, X-chromosomal)
- ABCA8 (ATP binding cassette subfamily A member 8)
- SERF1A (small EDRK-rich factor 1A)
- LAMA5 (laminin subunit alpha 5)
